# CPC006 MCF7 24H-BRD-K59962020-10.0

Organism: Homo sapiens
Source: Enrichr library LINCS L1000 Chem Pert
Set type: genes differentially expressed after treatment with a drug or compound
Resource: https://clue.io/

Up-regulated or higher (55):
- ADCY2 (adenylate cyclase 2)
- ADH5 (alcohol dehydrogenase 5 (class III), chi polypeptide)
- APEX1 (apurinic/apyrimidinic endodeoxyribonuclease 1)
- APMAP (adipocyte plasma membrane associated protein)
- ARID4B (AT-rich interaction domain 4B)
- ASRGL1 (asparaginase and isoaspartyl peptidase 1)
- ATP6V0E2 (ATPase H+ transporting V0 subunit e2)
- ATXN1 (ataxin 1)
- BATF (basic leucine zipper ATF-like transcription factor)
- BHLHE40 (basic helix-loop-helix family member e40)
- C14orf93 (chromosome 14 open reading frame 93)
- CAPZA2 (capping actin protein of muscle Z-line subunit alpha 2)
- CCL17 (C-C motif chemokine ligand 17)
- CCL18 (C-C motif chemokine ligand 18)
- CDC14B (cell division cycle 14B)
- CDH3 (cadherin 3)
- CDHR1 (cadherin related family member 1)
- CLEC4A (C-type lectin domain family 4 member A)
- CLU (clusterin)
- CORT (cortistatin)
- CRY2 (cryptochrome circadian regulator 2)
- DCAF10 (DDB1 and CUL4 associated factor 10)
- DNMT3L (DNA methyltransferase 3 like)
- DPT (dermatopontin)
- DSG2 (desmoglein 2)
- EIF1AX (eukaryotic translation initiation factor 1A X-linked)
- ENPP1 (ectonucleotide pyrophosphatase/phosphodiesterase 1)
- ENSA (endosulfine alpha)
- EXD3 (exonuclease 3'-5' domain containing 3)
- FRMPD1 (FERM and PDZ domain containing 1)
- GHR (growth hormone receptor)
- GRID2 (glutamate ionotropic receptor delta type subunit 2)
- GUCY1B1 (guanylate cyclase 1 soluble subunit beta 1)
- GUCY1B2 (guanylate cyclase 1 soluble subunit beta 2 (pseudogene))
- HLA-DRA (major histocompatibility complex, class II, DR alpha)
- HLF (HLF transcription factor, PAR bZIP family member)
- HLTF (helicase like transcription factor)
- IGHM (immunoglobulin heavy constant mu)
- INF2 (inverted formin 2)
- JUN (Jun proto-oncogene, AP-1 transcription factor subunit)
- MIA2 (MIA SH3 domain ER export factor 2)
- NAXD (NAD(P)HX dehydratase)
- NOTCH1 (notch receptor 1)
- NPEPL1 (aminopeptidase like 1)
- NUCB1 (nucleobindin 1)
- NVL (nuclear VCP like)
- PROS1 (protein S)
- SLC25A13 (solute carrier family 25 member 13)
- SLC27A3 (solute carrier family 27 member 3)
- SNCA (synuclein alpha)
- STK10 (serine/threonine kinase 10)
- STX1A (syntaxin 1A)
- TMEM230 (transmembrane protein 230)
- TRIM13 (tripartite motif containing 13)
- USP14 (ubiquitin specific peptidase 14)

Down-regulated or lower (23):
GPX7, IDS, FAM234B, APAF1, TAPBPL, DAXX, STAMBP, ANKRD27, TIMM17B, CDH18, ITPR2, GTF2A1, ITGA2B, STMN1, ATP8B4, GFI1B, FLJ11292, BAZ2A, EED, CYP2C9, NPHS1, BCAR3, COL4A6
